# CPC019 HA1E 6H-BRD-K86027709-10.0

Organism: Homo sapiens
Source: Enrichr library LINCS L1000 Chem Pert
Set type: genes differentially expressed after treatment with a drug or compound
Resource: https://clue.io/

Up-regulated or higher (40):
MIR9-1HG, HADHA, ID4, DARS1, GLRX, ABCA6, DUSP7, PGGT1B, CDC5L, ACO2, BAP1, BTN2A1, LMF2, DNTTIP2, RAB11FIP2, LEPR, CHD5, ABCA5, ATF4, H2AC11, KCND3, CARMIL1, CRISP1, EID1, TBXA2R,
GZMK, CD44, CCL19, RBM6, ACTL8, AASS, AAK1, AKAP13, GP9, RHEB, ITGA10, IDH2, KDSR, CAPZB, RMC1

Down-regulated or lower (24):
- CLPP (caseinolytic mitochondrial matrix peptidase proteolytic subunit)
- IGFBP1 (insulin like growth factor binding protein 1)
- CDH4 (cadherin 4)
- IARS2 (isoleucyl-tRNA synthetase 2, mitochondrial)
- IFT81 (intraflagellar transport 81)
- ADCK2 (aarF domain containing kinase 2)
- PTBP2 (polypyrimidine tract binding protein 2)
- TCF12 (transcription factor 12)
- KXD1 (KxDL motif containing 1)
- RFC2 (replication factor C subunit 2)
- CST6 (cystatin E/M)
- IL1R1 (interleukin 1 receptor type 1)
- TCF21 (transcription factor 21)
- BMP3 (bone morphogenetic protein 3)
- OR10J1 (olfactory receptor family 10 subfamily J member 1)
- PTPN1 (protein tyrosine phosphatase non-receptor type 1)
- TP53BP2 (tumor protein p53 binding protein 2)
- C3 (complement C3)
- SLC19A4P (solute carrier family 19 member 4, pseudogene)
- PKLR (pyruvate kinase L/R)
- BTF3P11 (basic transcription factor 3 pseudogene 11)
- ALOX5AP (arachidonate 5-lipoxygenase activating protein)
- NRCAM (neuronal cell adhesion molecule)
- TP53BP1 (tumor protein p53 binding protein 1)
